Organism: Homo sapiens
Source: Enrichr library LINCS L1000 Chem Pert
Set type: genes differentially expressed after treatment with a drug or compound
Resource: https://clue.io/

Up-regulated or higher (14):
WIPF2 PROS1 AMDHD2 POLD4 CEP97 ARAP2 ACTG1 CHD3 STK10 CHN2 ELK4 AMACR DSP EI24

Down-regulated or lower (18):
ASB1, AURKA, BCAR3, BMP1, CDC6, CORO1A, DUSP3, ERG, GATA3, GRID2, IGFBP1, KIF14, NPEPL1, PKLR, REEP4, RPA1, RREB1, STAT5B

Gene set: CPC006 HCC515 24H-BRD-K12762134-11.1
